BRD-A17065207_-666_MCF7_24.0_h_10.0_um
Homo sapiens, Harmonizome dataset LINCS L1000 CMAP Signatures of Differentially Expressed Genes for Small Molecules

Set type: small molecule perturbation
Association: gene-small molecule associations by differential expression of gene following small molecule perturbation
Measurement: gene expression by L1000 assay

Increased expression (209):
TMEM87A, UFM1, SERP1, DUSP1, SEC24D, CCNB1IP1, UQCRH, PRRC1, DUSP4, TMEM39A, KDELR3, KLF6, NPRL2, DUSP5, FBXW7, YRDC, YIPF3, OSBPL2, TENT5A, FOSB, ICAM3, PDLIM5, CTH, BSDC1, PER2,
CREM, EIF1, SLC30A5, GFPT1, POFUT2, PGK1, LAMTOR3, MANF, RAB5A, SIK1, TTC3, RRAGD, ELL2, NFKBIB, HES1, S100P, HMOX1, MYDGF, FICD, IER2, SSR1, CREB3L1, MIR22HG, MAFF, CCPG1,
PPP1R15A, BET1, EIF2AK3, WIPI1, ASPH, GLRX, PGM3, CCDC28A, FOXO4, STT3A, P4HA1, EPAS1, AHSP, CD200, CHPF, ARMCX2, PROM1, CREB3L2, EDEM1, NR4A1, PHF1, MED8, JUN, FNDC3A, MSLN,
CALU, TXNL4B, ZIC1, PERP, SEC24A, HYOU1, VEGFA, SH3GLB1, DDIT3, PJA2, HERPUD1, ASS1, TAX1BP1, FKBP11, IFT20, ATF6, RGCC, ASNS, 1060P11.3, SRGN, TCEAL9, F2RL1, COPA, EGR1, GADD45A,
HBD, LMAN1, PBXIP1, MSN, GOLGA5, RRP12, NUCB2, SUCO, SEC31A, TMEM45A, CD55, RABAC1, GNL2, SRPRA, FNDC3B, DNAJB9, DNAJB2, HSPA13, ACBD3, FOS, HSP90B1, GABARAPL1, IGHM, DHDDS, JMJD6,
AKAP8, FKBP2, DDX42, MIA3, PECAM1, LZTFL1, ARFGAP3, MXI1, KCNK1, GORASP2, RIOK3, CHAC1, SST, ARMCX3, KLF5, ARF4, CXCL8, PLOD2, SLC1A4, GOLT1B, TARS1, WARS1, NFIL3, DDIT4, SEC63,
RBKS, MAGED1, SPARC, WDR45, KDM3A, TRAM1, ADM, SRP72, ELANE, SSR3, BHLHE41, SLC7A11, YPEL5, NR4A2, MPC1, WSB1, CA1, ARHGEF2, MAGEH1, PTPRD, P4HB, IGHD, ATP6V0B, SRPRB, KDELR2,
CEACAM6, IGKV4-1, WDR45B, GOLGA3, MARCHF3, SEC13, SAT1, ATF3, SERINC1, GOLGB1, ZNF331, AKAP17A, CKAP4, RNMT, BNIP3L, NDEL1, COL1A1, NR4A3, YIPF5, ARCN1, OLFM4, MUC4, RPS4Y1, COL1A2, ATF4,
MAP1LC3B, SEC62, GARS1, LCN2, TXNIP, GTPBP2, NCAM1, SOD2, IFRD1

Decreased expression (231):
DECR1, CTSH, SET, TMEM164, NIT2, ITPK1, EMP2, MYD88, TPM1, SF3B3, AZGP1, MAFB, CST3, GSTM3, GINS2, GATA3, ATAD2, KRT14, SOX4, CDC25B, SLC29A1, HSPB1, BUB1, MRPS2, TIMELESS,
LPL, MGP, CRYBG1, CARHSP1, TYMS, CDK1, AURKB, TUBB, DCK, TM7SF2, DLGAP5, GAS2L1, LMNB1, NAT1, SORD, SCCPDH, ATP6V0E2, PTN, RET, DCXR, DSCC1, TMEM109, MREG, CCL19, AHNAK,
PLS3, ACLY, MCM10, CYP1B1, NELL2, RACGAP1, SLC39A6, ESPL1, PRC1, NQO1, CXCL12, STMN1, CALM3, LGALS3BP, PODXL, TRPS1, PEBP1, CSTA, PPT1, TSPAN4, CD9, INSIG1, SLC2A6, QDPR, ANPEP,
SERPINA1, CHRDL1, POLR2L, PBX3, SPC25, ABCD3, ANXA4, STAT6, ALDH3A2, DNA2, GTSE1, TAX1BP3, MLPH, RGS10, SPDEF, NHERF1, CXCL14, TPX2, NBN, CX3CR1, TRIP13, KIF20A, BIRC5, TFF3, LAPTM4B,
FAH, S100A10, PIK3R1, PLXNA1, IGSF3, ACOT7, TMEM106C, STK26, OLFM1, CDK2, SERPINA3, RAD51C, CAND1, SLC2A4RG, MEGF9, ELOVL6, COMMD8, LMNB2, PLEKHF2, TMPO, TFF1, CA12, CDCA3, ROBO1, CHD3,
PRKAR2B, H1-10, PAFAH1B3, AKT1, DHFR, KRT15, FOXM1, SNRNP25, CELSR2, ASPM, FAM234B, FHL2, TCL1A, FOXA1, UBE2S, MARCKSL1, CCNA2, TACC3, MSMB, ASF1B, CLU, PLXNB2, PLS1, ANXA9, PLK1,
FCER1A, UCP2, ATF5, CSE1L, RRM2, RPS6KA1, RIDA, TMEM14A, PBK, SRSF7, HSPB8, OIP5, ADIRF, EFEMP1, ISOC1, PTGDS, FASN, TOP2A, AXL, ALDH4A1, NME4, BEX3, HMMR, CCNF, CCNB2,
PCNA, NCAPG, BAG3, FEN1, KRT18, FANCI, SYBU, SCD, GPD1L, ITGB5, KRT19, EVL, HOXC6, NPY1R, HOXB6, GINS1, CDKN3, NR2F2, SCGB2A2, DBI, GALNT6, DDB2, DHCR24, TMEM97, MYBL2,
GOT2, SCARB1, TACSTD2, PRSS23, RAD54B, SELENOW, COL4A5, C3, ADISSP, ESR1, CENPA, CCND1, NCAPD3, ZWINT, TRIM14, SFN, PRKCD, IGF1R, NINJ1, TP53I3, TBC1D9, SERPINF1, SPR, FXYD3, FDFT1,
DCPH1, CTPS2, EPB41L2, PCLAF, CEP55, WWP1
